Organism: Homo sapiens
Source: Harmonizome dataset NIBR DRUG-seq U2OS MoA Box Gene Expression Profiles
Set type: drug perturbation
Association: gene-drug perturbation associations by differential expression of gene following drug perturbation
Measurement: gene expression by RNA-seq

Increased expression (3):
- ATP6V0B (ATPase H+ transporting V0 subunit b)
- RPL18A (ribosomal protein L18a)
- KISS1 (KiSS-1 metastasis suppressor)

Decreased expression (7):
CARM1, CCZ1B, ECHDC1, TWNK, CCDC102A, CCND2, UBIAD1

Set: AD-91-FZ23_10uM
Dose=10uM, Piracetam, AMPA Receptor Postiive Allosteric Modulators;Nootropic targeting GRIA1, GRIA2, GRIA3, GRIA4 (Novartis, 4843)
Link: https://pubchem.ncbi.nlm.nih.gov/compound/4843
